CRCGN014_HEPG2_3H:E18
Homo sapiens, Harmonizome dataset Carcinogenome Chemical Perturbation Carcinogenicity Signatures

resorcinol 39.0 um perturbation at 3 h in HEPG2 (Carcinogenome)

Set type: small molecule perturbation
Association: gene-small molecule perturbation associations by differential expression of gene following small molecule perturbation
Measurement: gene expression by L1000 assay

Increased expression (17):
MAP7, ABCC5, CBR3, PPARG, MSRA, DIPK1A, NOSIP, MEF2C, UBQLN2, DCUN1D4, P4HTM, FKBP14, PEX11A, TIAM1, EXOSC4, NFATC4, CDK19

Decreased expression (18):
IARS2, TLCD3A, ZNF586, NFKBIA, TXNDC9, LDHD, SLC25A13, PCNA, RGS2, CCNB2, CSK, THAP11, DNAJC15, WASHC4, SUPV3L1, TLR4, MAPK13, ITFG1
